# Comparative Cas9 Activators Species GSE80611 3

Organism: Homo sapiens
Source: Enrichr library RNAseq Automatic GEO Signatures Human
Set type: genes differentially expressed between conditions of a GEO RNA-seq study

Up-regulated or higher (250):
MRPL23, CYC1, RAC3, RPS14, RPS15, RPL28, AC012314.3, GTF2F1, NDUFB7, DDT, RPL38, RPL18, RUVBL2, GAPDH, FBXL15, LSM4, DHPS, RPS3A, RPL13A, RP11-466H18.1, ARF5, AC004057.1, ANXA2, NDUFB11, MRPL55,
FIS1, SNRPA1, CCDC124, RPL32, HMGN2, AC007192.4, NOC2L, UROD, RPL17, TEX264, IGFBP2, RPL24, SMIM11B, RABAC1, RPL27A, NME3, CKB, RPSA, RPL8, POMT1, EIF3K, RPL35, RP11-572P18.1, UBE2C, RPL9,
RPL37A, CIB1, SDF2L1, AP2S1, MZT2A, RPS19, COX8A, RTCB, NTHL1, TECRP1, UBB, RPS27, ATP6V1F, ENO1, AC010970.2, AC012314.2, PEMT, RPS19BP1, RPLP2, TXN, MRPL37, RPL13, TPI1, TUBA1B, ARL2,
GPX1, FANCI, RPS8, MYL6, ATP5F1D, PSMD8, RPS16, DCXR, COX5B, PHB1, RBBP7, RPS11, NDUFA13, EEF1A1, FARSA, YDJC, AC012314.1, PSMB4, RPL10, RPLP0, DYNLRB1, RPLP1, RPS18, BTF3L4P2, SOD1,
TMEM219, AC090094.1, PPP4C, GAL, RPL12, NME1, PHPT1, NDUFB2, ELP5, METTL26, PSMC3, SNRPD2, ACTB, PKM, TPT1, COPE, HSD17B10, TMEM160, RPS13, RPS20, GP1BB, ALYREF, CHCHD2, OAZ1, NDUFB10,
PYGL, MRPL52, NDUFAB1, RPS7, NDUFS8, COX7A2, AL049829.1, RPL18A, NDUFA11, DBI, PRDX1, COMMD4, RPL29, RPL19, EEF1B2, RPS17, SSR4, AC012314.5, RPS12, LAMTOR4, RPL11, HLA-A, RNASEH2A, COX4I1, FTL,
COPS9, SF3B5, RPL36, STOML2, EIF6, CHID1, REXO4, COX6A1, BSG, RPL23, H2AC18, GSTP1, ELOB, GUK1, NDUFS7, NENF, RPL31, UBA52, ALDOA, TK1, PTMA, SERF2, KRT8, AC012314.4, DCTPP1,
CDKN2A, DGCR6L, MPG, UBE2SP2, GPX4, RPL23A, BIRC5, NUBP2, AC012314.6, APRT, RPS2, RPS5, FAM50A, ANAPC11, RPL27, RPS28P7, PGP, NOL11, SRM, FBL, H3P6, MIF, TMSB10, RPS28, EDF1,
SLC25A11, RPS10, GSTO1, NDUFA2, NAA10, COX6C, TRAPPC5, RPL7A, RPS21, PSMG3, PPIB, ATP5MC1, ECI1, VPS28, UBALD2, COX6B1, TUBA1C, EBP, HLA-C, NME2, RPS6, LSM7, EEF1D, RPL3, PPP1R14B,
DCTN3, CD81, ARL6IP4, UQCR11, RPL41, NPM3, CST3, PSMB3, SIVA1, MAGED2, MRPS12, AURKAIP1, HBG2, RPS10-NUDT3, PRDX5, SELENOM, FAU, SCAND1, ATP6V0B, EEF1G, ZNF593, PAXX, UPK3BL1, IMMT, CLPP

Down-regulated or lower (250):
ABC7-42404400C24.1 AC083899.3 AC110615.1 AC255361.1 ACACA ADGRL1 AMOT ANKRD11 ANKRD17 ANKRD52 API5 APPBP2 ARF3 ARHGAP5 ASH1L ASIC1 ASPNAT ATF7 ATF7IP ATN1 ATP11C ATP6V0A1 ATP6V1G2-DDX39B ATRN ATXN2L
ATXN7L3 BAG6 BAHCC1 BCLAF1 BLTP3A BRPF3 CABIN1 CACNA1H CAD CASC3 CAVIN1 CBL CBX5 CBX6 CCNI CDRT4 CELSR3 CFAP97 CIC CLSPN COL4A2 CORO7-PAM16 CRACD CREB3L2 CSE1L
CSNK2A1 CTD-2545G14.7 DAB2IP DAG1 DASS-161H22.6 DCAF1 DDB1 DDX21 DENND4B DENND6A DLGAP4 DNAJC10 EIF1AX EIF3J EIF4EP2 ELOVL5 ENAH EP300 ERF EXTL3 FAM157A FBRS FBXW11 FGFRL1 FLNA
FLNC FOXP4 GALNT4 GANAB GMFB GTPBP1 HCFC1 HNRNPA2B1 HNRNPA3 HSPG2 HUWE1 IGF2BP1 IGF2R INPPL1 IREB2 KAT7 KCTD20 KDM2A KHSRP KIF11 KIRREL1 KLC2 KLF9 KMT2B KMT2D
LAMA5 LANCL1 LARP1 LEMD3 LENG8 M6PR MAML1 MAP4 MAPK1IP1L MCCC2 MCL1 MDC1 MED13L MEGF8 MGAT5 MNT MRC2 MRTFA MT-ATP8 MT-CO1 MT-CO3 MT-CYB MT-ND2 MT-ND4 MT-ND4L
MT-ND5 MTA2 MTHFD2 MTND2P28 MTPN NACC1 NCOR2 NDST1 NFIC NOTCH3 NPIPB5 NSD1 NUP188 NUP214 ONECUT2 PDPR PELP1 PGAP1 PHF8 PHKA2 PLAGL2 PLCXD1 PLEC PLXNA1 PNRC2
POLR2A POU2F1 PPP1CB PPRC1 PROB1 PROSER1 PRR36 PRRC2A PRRC2C PTPN14 PTPN23 R3HDM1 RAB18 RAB21 RAD54L2 RAI1 RBFOX2 REPS1 RERE RGP1 RHEBP1 RIMS4 RMND5A RNF44 ROCK1
RP11-146B14.1 RP11-234B24.6 RP11-244H3.4 RP11-73M18.2 RPL17-C18orf32 RPL23AP42 RPS26 RPS2P46 RPS6KA2 SAMD4B SCAF4 SCAF8 SCARB2 SDK2 SEC14L1 SERBP1 SESN2 SETD1A SF3A2 SLC23A2 SLC25A23 SLC38A2 SLC44A2 SLC7A1 SLC7A11
SLC7A6 SLCO3A1 SLITRK5 SMARCC1 SMARCC2 SMCR8 SMG7 SMIM11 SP1 SPECC1L SRCAP SRP9 SRRM2 SRSF10 STC2 STXBP3 SUPT6H SYNCRIP SZRD1 TAF15 TCEA1 TM9SF3 TNKS TNRC18 TOMM70
TPP1 TRIM25 TRRAP TTYH3 UBAP2 UBE2G1 UBR4 ULK4P2 UNC5B USP19 USP22 VAMP2 WASF2 WASL WIPF2 WNK2 XPO1 XPO5 YLPM1 ZBED3 ZC3H7B ZKSCAN8 ZNF146 ZNF609 ZNF618

Study: GSE80611
